# Sodium Salicylate_SW 1271

Organism: Homo sapiens
Source: Harmonizome dataset Tahoe Therapeutics Tahoe 100M Perturbation Atlas
Set type: drug perturbation
Association: gene-drug perturbation associations by differential expression of gene following drug perturbation
Measurement: gene expression by RNA-seq

Sodium Salicylate perturbation in SW 1271 cell line (Tahoe Therapeutics)

Increased expression (100):
FTH1 HIVEP2 HSP90AB1 DNER SLC2A3 IGFBP3 ARHGEF12 EEF2 NFKB1 GLS2 PBX3 MYH9 EPAS1 SMAD3 APLP2 ARIH1 MBNL2 PLEC ATP13A3 ABL2 RAD51B CEP250 YWHAZ ANXA1 MSN
FNIP1 TPST1 SPTBN1 VEGFA CCDC88A SCAPER ZFR LOC112694756 MACF1 NSD2 EIF4G1 SQSTM1 FAM13A ITGA6 AGAP1 P4HA1 CEP295 SUPT6H BIRC2 SFSWAP CENPP RALGAPA2 AKAP9 HSPA8 CLASP2
PLOD2 ERCC6L2 AVL9 BOD1L1 RAD23B CKAP5 ARCN1 GPRC5A ACAP2 NFKBIZ SON PTK2 NAMPT NT5DC3 SRP54 CLTC TFG ANO6 DNM2 IL6ST PTPRS SSH2 LOC102724023 GOLGB1 NAV2
YWHAQ PSMD1 PTPRM MFAP3 RAB5A RAPH1 ASPM LRRC59 ZNF721 LARP1 KIRREL1 CCDC91 HELZ PTGES3 TJP1 DDHD1 PCCA PRRC2B TSR1 NUMA1 FBXL20 GIGYF2 EEF1A1 CPNE1 NCAPD2

Decreased expression (100):
- GAPDH (glyceraldehyde-3-phosphate dehydrogenase)
- VIM (vimentin)
- ZC3HAV1 (zinc finger CCCH-type containing, antiviral 1)
- TMSB10 (thymosin beta 10)
- PTMA (prothymosin alpha)
- TPT1 (tumor protein, translationally-controlled 1)
- LDHA (lactate dehydrogenase A)
- PHLDB2 (pleckstrin homology like domain family B member 2)
- MT2A (metallothionein 2A)
- ACTG1 (actin gamma 1)
- RIGI (RNA sensor RIG-I)
- ANGPTL4 (angiopoietin like 4)
- UACA (uveal autoantigen with coiled-coil domains and ankyrin repeats)
- ERO1A (endoplasmic reticulum oxidoreductase 1 alpha)
- HSPA5 (heat shock protein family A (Hsp70) member 5)
- NEDD4 (NEDD4 E3 ubiquitin protein ligase)
- SDC4 (syndecan 4)
- RPL35A (ribosomal protein L35a)
- PARD3 (par-3 family cell polarity regulator)
- TM4SF1 (transmembrane 4 L six family member 1)
- RDX (radixin)
- MAP4K4 (mitogen-activated protein kinase kinase kinase kinase 4)
- THSD4 (thrombospondin type 1 domain containing 4)
- GNAS (GNAS complex locus)
- DDX60 (DExD/H-box helicase 60)
- FMN1 (formin 1)
- S100A10 (S100 calcium binding protein A10)
- PNRC1 (proline rich nuclear receptor coactivator 1)
- RAI14 (retinoic acid induced 14)
- SLC25A37 (solute carrier family 25 member 37)
- ERBIN (erbb2 interacting protein)
- SLC38A2 (solute carrier family 38 member 2)
- PPFIA1 (PPFI scaffold protein A1)
- ANKRD28 (ankyrin repeat domain 28)
- UBE2E2 (ubiquitin conjugating enzyme E2 E2)
- ERRFI1 (ERBB receptor feedback inhibitor 1)
- TPI1 (triosephosphate isomerase 1)
- ANXA2 (annexin A2)
- CELF1 (CUGBP Elav-like family member 1)
- TMEM158 (transmembrane protein 158)
- RPS6 (ribosomal protein S6)
- CD44 (CD44 molecule (IN blood group))
- B2M (beta-2-microglobulin)
- MTHFD1L (methylenetetrahydrofolate dehydrogenase (NADP+ dependent) 1 like)
- PDE8A (phosphodiesterase 8A)
- NALCN (sodium leak channel, non-selective)
- CALM1 (calmodulin 1)
- NDRG1 (N-myc downstream regulated 1)
- ARPC2 (actin related protein 2/3 complex subunit 2)
- DST (dystonin)
- PODXL (podocalyxin like)
- ARHGAP5 (Rho GTPase activating protein 5)
- FNDC3A (fibronectin type III domain containing 3A)
- ACTR2 (actin related protein 2)
- SMURF2 (SMAD specific E3 ubiquitin protein ligase 2)
- ENO2 (enolase 2)
- POTEF (POTE ankyrin domain family member F)
- MCTP1 (multiple C2 and transmembrane domain containing 1)
- BIRC6 (baculoviral IAP repeat containing 6)
- OSMR (oncostatin M receptor)
- HSP90B1 (heat shock protein 90 beta family member 1)
- ARMH4 (armadillo like helical domain containing 4)
- PAFAH1B1 (platelet activating factor acetylhydrolase 1b regulatory subunit 1)
- CDK13 (cyclin dependent kinase 13)
- WARS1 (tryptophanyl-tRNA synthetase 1)
- WSB1 (WD repeat and SOCS box containing 1)
- MEF2A (myocyte enhancer factor 2A)
- SEMA4B (semaphorin 4B)
- GSK3B (glycogen synthase kinase 3 beta)
- FTL (ferritin light chain)
- ELF2 (E74 like ETS transcription factor 2)
- TRPC4AP (transient receptor potential cation channel subfamily C member 4 associated protein)
- RPS23 (ribosomal protein S23)
- CAP1 (cyclase associated actin cytoskeleton regulatory protein 1)
- JMJD1C (jumonji domain containing 1C)
- RPS6KC1 (ribosomal protein S6 kinase C1)
- TTC14 (tetratricopeptide repeat domain 14)
- ZBTB35 (zinc finger and BTB domain containing 35)
- RACK1 (receptor for activated C kinase 1)
- NPEPPS (aminopeptidase puromycin sensitive)
- LMO7 (LIM domain 7)
- ENO1 (enolase 1)
- RPS21 (ribosomal protein S21)
- PGK1 (phosphoglycerate kinase 1)
- GPC6 (glypican 6)
- ZBTB7A (zinc finger and BTB domain containing 7A)
- RPL37 (ribosomal protein L37)
- N4BP2L2 (NEDD4 binding protein 2 like 2)
- RPL15 (ribosomal protein L15)
- UMAD1 (UBAP1-MVB12-associated (UMA) domain containing 1)
- PMAIP1 (phorbol-12-myristate-13-acetate-induced protein 1)
- RPLP0 (ribosomal protein lateral stalk subunit P0)
- RPS13 (ribosomal protein S13)
- XPOT (exportin for tRNA)
- IFI44 (interferon induced protein 44)
- FBXO11 (F-box protein 11)
- RABGEF1 (RAB guanine nucleotide exchange factor 1)
- ANKRD12 (ankyrin repeat domain 12)
- WASF2 (WASP family member 2)
- PURA (purine rich element binding protein A)
